CPC014 A549 24H-s1485-10.0
Homo sapiens, Enrichr library LINCS L1000 Chem Pert

Set type: genes differentially expressed after treatment with a drug or compound
Resource: https://clue.io/

Up-regulated or higher (67):
- AAGAB (alpha and gamma adaptin binding protein)
- ANXA11 (annexin A11)
- ARF4 (ARF GTPase 4)
- ASMTL (acetylserotonin O-methyltransferase like)
- ATP2B1 (ATPase plasma membrane Ca2+ transporting 1)
- ATP6V0E1 (ATPase H+ transporting V0 subunit e1)
- ATXN10 (ataxin 10)
- BAG3 (BAG cochaperone 3)
- BAHCC1 (BAH domain and coiled-coil containing 1)
- BMP10 (bone morphogenetic protein 10)
- C1orf35 (chromosome 1 open reading frame 35)
- CCNH (cyclin H)
- CDK10 (cyclin dependent kinase 10)
- CLDN15 (claudin 15)
- CNPY2 (canopy FGF signaling regulator 2)
- CORO1A (coronin 1A)
- CPN2 (carboxypeptidase N subunit 2)
- CTBP2 (C-terminal binding protein 2)
- CYP51A1 (cytochrome P450 family 51 subfamily A member 1)
- ECEL1 (endothelin converting enzyme like 1)
- FAM149B1 (family with sequence similarity 149 member B1)
- GPR65 (G protein-coupled receptor 65)
- HSPB7 (heat shock protein family B (small) member 7)
- HTR5A (5-hydroxytryptamine receptor 5A)
- KNG1 (kininogen 1)
- MTMR7 (myotubularin related protein 7)
- NPC1 (NPC intracellular cholesterol transporter 1)
- NPEPL1 (aminopeptidase like 1)
- NPRL3 (NPR3 like, GATOR1 complex subunit)
- NQO2 (N-ribosyldihydronicotinamide:quinone dehydrogenase 2)
- OGFOD1 (2-oxoglutarate and iron dependent oxygenase domain containing 1)
- OTOF (otoferlin)
- PDX1 (pancreatic and duodenal homeobox 1)
- PKLR (pyruvate kinase L/R)
- PLP1 (proteolipid protein 1)
- PLSCR2 (phospholipid scramblase 2)
- PLSCR4 (phospholipid scramblase 4)
- PLXDC1 (plexin domain containing 1)
- PLXNA1 (plexin A1)
- PODXL (podocalyxin like)
- POLR1HASP (POLR1H antisense, pseudogene)
- PPP1R14B (protein phosphatase 1 regulatory inhibitor subunit 14B)
- PPP2R5D (protein phosphatase 2 regulatory subunit B'delta)
- REEP4 (receptor accessory protein 4)
- RNASEH2A (ribonuclease H2 subunit A)
- SGF29 (SAGA complex associated factor 29)
- SH3BP5 (SH3 domain binding protein 5)
- SIKE1 (suppressor of IKBKE 1)
- SLC22A1 (solute carrier family 22 member 1)
- SLC29A1 (solute carrier family 29 member 1 (Augustine blood group))
- SLC30A10 (solute carrier family 30 member 10)
- SOX11 (SRY-box transcription factor 11)
- SPINK2 (serine peptidase inhibitor Kazal type 2)
- SPPL2B (signal peptide peptidase like 2B)
- SQLE (squalene epoxidase)
- SRC (SRC proto-oncogene, non-receptor tyrosine kinase)
- SRGN (serglycin)
- SSTR3 (somatostatin receptor 3)
- TSPAN4 (tetraspanin 4)
- ZNF586 (zinc finger protein 586)
- ZNF839 (zinc finger protein 839)
- ZNF93 (zinc finger protein 93)
- ZNHIT1 (zinc finger HIT-type containing 1)
- ZNRF4 (zinc and ring finger 4)
- ZP2 (zona pellucida glycoprotein 2)
- ZPBP (zona pellucida binding protein)
- ZRSR2 (zinc finger CCCH-type, RNA binding motif and serine/arginine rich 2)

Down-regulated or lower (51):
ABHD5, ACTB, ACTL7A, AGXT, ALPG, ANK1, ATP2A3, BLK, CASKIN2, CASP10, CD7, CD81, CDC14B, CES3, CIB2, CLN3, CNOT3, CNOT8, DNAH17, DNAJC9, DPM3, DPYD, DUSP3, EP300, ERGIC3,
FGA, GABRA4, GAR1, GM2A, GRB10, HHEX, IFI44L, IGFBP1, IGFBP2, LSR, MELK, MYL9, NRP1, PDIA6, PGM1, PROS1, RETREG2, TIMELESS, TM9SF3, TOR1A, USP14, ZNF862, ZSCAN18, ZSCAN2, ZSCAN5A,
ZWILCH
